Gene set: CPC019 MCF7 6H-BRD-K34363599-10.0
Species: Homo sapiens
Database: Enrichr library LINCS L1000 Chem Pert
Set type: genes differentially expressed after treatment with a drug or compound
Resource: https://clue.io/

Up-regulated or higher (75):
- ABCA5 (ATP binding cassette subfamily A member 5)
- ABCF2 (ATP binding cassette subfamily F member 2)
- ADAMTS7 (ADAM metallopeptidase with thrombospondin type 1 motif 7)
- ADCY2 (adenylate cyclase 2)
- ADH5 (alcohol dehydrogenase 5 (class III), chi polypeptide)
- ADSL (adenylosuccinate lyase)
- ANP32A (acidic nuclear phosphoprotein 32 family member A)
- APEH (acylaminoacyl-peptide hydrolase)
- APOC4 (apolipoprotein C4)
- ARPC2 (actin related protein 2/3 complex subunit 2)
- ASGR2 (asialoglycoprotein receptor 2)
- ASRGL1 (asparaginase and isoaspartyl peptidase 1)
- ATN1 (atrophin 1)
- ATP6V1E1 (ATPase H+ transporting V1 subunit E1)
- BAZ2A (bromodomain adjacent to zinc finger domain 2A)
- BTF3P11 (basic transcription factor 3 pseudogene 11)
- C2CD5 (C2 calcium dependent domain containing 5)
- C5 (complement C5)
- CA4 (carbonic anhydrase 4)
- CALU (calumenin)
- CCL25 (C-C motif chemokine ligand 25)
- CD40 (CD40 molecule)
- CDH3 (cadherin 3)
- CDHR1 (cadherin related family member 1)
- CEP76 (centrosomal protein 76)
- COA1 (cytochrome c oxidase assembly factor 1)
- COL8A2 (collagen type VIII alpha 2 chain)
- COMT (catechol-O-methyltransferase)
- COX7A2 (cytochrome c oxidase subunit 7A2)
- COX7B (cytochrome c oxidase subunit 7B)
- CPD (carboxypeptidase D)
- CRELD1 (CRELD disulfide isomerase 1)
- CROCC (ciliary rootlet coiled-coil, rootletin)
- CTRB2 (chymotrypsinogen B2)
- CYP2J2 (cytochrome P450 family 2 subfamily J member 2)
- CYP2W1 (cytochrome P450 family 2 subfamily W member 1)
- DDR2 (discoidin domain receptor tyrosine kinase 2)
- DRD2 (dopamine receptor D2)
- DYNC2LI1 (dynein cytoplasmic 2 light intermediate chain 1)
- ENTREP3 (endosomal transmembrane epsin interactor 3)
- EPOR (erythropoietin receptor)
- ERAP1 (endoplasmic reticulum aminopeptidase 1)
- ERLIN1 (ER lipid raft associated 1)
- FBXL12 (F-box and leucine rich repeat protein 12)
- GNL3L (G protein nucleolar 3 like)
- GPR65 (G protein-coupled receptor 65)
- GRID2 (glutamate ionotropic receptor delta type subunit 2)
- GRIK1 (glutamate ionotropic receptor kainate type subunit 1)
- GUF1 (GTP binding elongation factor GUF1)
- GYS1 (glycogen synthase 1)
- HDAC6 (histone deacetylase 6)
- IGHM (immunoglobulin heavy constant mu)
- ITGA7 (integrin subunit alpha 7)
- ITGBL1 (integrin subunit beta like 1)
- LOXL1 (lysyl oxidase like 1)
- MAIP1 (matrix AAA peptidase interacting protein 1)
- NMT1 (N-myristoyltransferase 1)
- PAX4 (paired box 4)
- PLK1 (polo like kinase 1)
- PMS2P5 (PMS1 homolog 2, mismatch repair system component pseudogene 5)
- SLC27A3 (solute carrier family 27 member 3)
- SMNDC1 (survival motor neuron domain containing 1)
- SNCA (synuclein alpha)
- TCF20 (transcription factor 20)
- TLCD3A (TLC domain containing 3A)
- TRIM13 (tripartite motif containing 13)
- ZKSCAN5 (zinc finger with KRAB and SCAN domains 5)
- ZNF821 (zinc finger protein 821)
- ZNF83 (zinc finger protein 83)
- ZNF862 (zinc finger protein 862)
- ZNF91 (zinc finger protein 91)
- ZSCAN5A (zinc finger and SCAN domain containing 5A)
- ZSWIM1 (zinc finger SWIM-type containing 1)
- ZWILCH (zwilch kinetochore protein)
- ZWINT (ZW10 interacting kinetochore protein)

Down-regulated or lower (36):
GAL, MCOLN1, RFX5, ATP5MJ, EPS8L2, FRZB, COPB2, ITGB5, ATP2B3, EDEM3, HOXB8, ACSBG1, VCP, IDE, MELK, FN1, LPGAT1, ALOX5, ITGB3BP, DNAJC6, LIG3, FKBP4, EED, FMO2, HUS1,
ZNF451, SLCO5A1, APBB2, CDC14A, BMAL1, PDE4DIP, ACAA1, FOXG1, RPL18, DTX2, AFF1
